Gene set: Therapeutics na activities representative development, PMC6957827 (Table1)
Species: Homo sapiens
Database: Enrichr library Table Mining of CRISPR Studies
Study: PMC6957827
Set type: hits from tables of published CRISPR screens

Genes (17):
BCL11A, CASPASE2, EGFR, HAO1, LDHA, LPA, NUCLEOLIN, PCSK9, RPE65, SERPINA1, SMN1, STMN1, TP53, TRPV1, TTR, VEGFA, XPO1
